# A549 BISINDOLYLMALEIMIDE IX 10NM 24H

Organism: Homo sapiens
Source: Enrichr library Sciplex Drug Perturbation Signatures 2025
Set type: genes differentially expressed after treatment with a drug or compound
Resource: https://jaspar.elixir.no/

Up-regulated or higher (499):
CLSTN1, CEP57L1, CHFR, TBX18, PARD3, INPP4B, TOP2A, TOR1AIP2, KIAA1671, BMPR1A, NACC2, COX8A, CENPP, IGFBP3, ARHGAP11B, EEIG2, MKI67, HNRNPH1, PCED1B, POLA1, EMSY, ADAM9, PTGES2, MYH9, FNDC3B,
ESF1, LRPPRC, MPHOSPH9, PDIA4, CLIC4, SND1, CD63, POLR1A, AP2S1, COX6A1, ALDH1A1, DOCK10, PRR11, SECISBP2, TPM1, ABCB10, TPX2, STT3B, MRPL37, LATS2, NUFIP2, EIF4G1, SUMF2, ANKRD11, AUP1,
EFR3B, ITCH, CD81, SCLT1, RAD51B, LYN, HSP90AB1, GART, POC5, GSTK1, CRTAP, EYA4, STX8, AHCTF1, TRAM1, UBC, KLF12, CADPS2, KDELR1, AUTS2, TUBB, CLPTM1, KPNB1, DDX11, USP9X,
SMG6, CARD8, COX6B1, ORAI2, STAT5B, RYBP, CDK12, QSOX1, PA2G4, SNF8, SCD, AKR1B10, POLR2I, UBE2E2, EPB41L5, KCMF1, BRCA1, ABTB3, NEBL, LASP1, ERICH1, PRRC2C, COL5A2, ENAH, DYNC1LI2,
SMURF1, KRT18, BUB1B, MAP3K14, USP49, MLH1, BRIP1, MCM10, LMF2, HECTD1, CDC42, PCNX1, PRC1, IGF1R, HOMER2, ASPH, MRPL41, GALNT15, SLC20A2, EIF3H, MRTFA, NOL10, NAP1L1, PDE4B, ARB2A,
COA1, FAM13B, RNASEH1, PLEC, GPRC5A, ANXA1, CALM2, SCARA3, NOLC1, PHF20L1, TTLL6, CTPS1, FADS2, NPM1, PRCC, CHRNA5, CPSF2, RPL6, TMEM161A, WAC, NECTIN2, IL6ST, PAWR, SBNO1, YLPM1,
KRT7, RPL39, BUD23, POLK, CENPF, RPLP2, SLC41A2, TCF20, UBE2G1, SNX1, KHSRP, DPP8, ANXA2, SH3D19, PHACTR4, EZH2, SQLE, KIF20B, TAC4, RPN1, ATP6V0A1, HPRT1, MMS22L, GLS2, MBNL1,
ARID1A, PSMD2, MAML3, MAP7D1, RPS6KA3, COASY, KIF11, STRBP, IP6K2, GNS, CDK6, PHIP, UBE2C, ATRN, ZNF562, AGPS, COP1, TUBA1B, S100A10, ANP32B, ZBTB38, RPL37A, BLM, KIF18B, BORCS5,
PPARGC1B, TIMP2, ANAPC16, SLC6A4, MACF1, RPS18, VCP, NRCAM, TMEM245, SAPCD2, MBOAT2, RPS11, TGFBI, CAMKMT, PHF14, VIM, TM9SF4, MYO10, NCEH1, USP13, ALG3, ANKS1B, NOP56, IGF2BP2, MCM4,
BICD1, CCND1, RPL4, STAU2, B4GALT5, TGOLN2, SLIT3, CEACAM6, NUDCD3, STIL, IBTK, PLCE1, SGO2, HSP90AA1, ANLN, TMEM97, SMC4, NAA25, FBXO11, NDUFB2, CEP152, SLC7A5, DIP2A, MYO5C, ARHGAP17,
BLTP1, CCDC6, LAMP1, RTN4RL2, CAPNS1, SMURF2, ANP32A, RGS20, CEP128, IMMT, KMT2A, BAZ1B, SRSF11, SDC1, KLF7, RPS17, SLC3A2, LGALS3BP, TUT7, BCL11B, ZNF791, DNA2, P3H1, PACSIN2, SH3RF2,
CKAP5, S100A4, ITSN2, COPS3, EEF1B2, MRPL12, RPL27, SLC25A17, STIP1, GATAD2B, PRRC2B, TBC1D5, DNAJC1, PTGES3, KTN1, UBE2J2, ALDH3A1, KIF23, CTSB, COX7A2, UCHL1, CAP1, ZBTB7A, RPS12, ARL6IP1,
NT5C3A, ARHGEF12, ACTG1, STAU1, UBB, BCL2L1, AFF1, FLNA, LMNB1, EIF5AL1, PWWP2A, BOD1L1, CLN6, EIF3I, RHBDD2, GPAT3, BABAM2, PLXND1, PRKAG1, FOCAD, CCSER2, UPF2, BRCA2, GNPDA1, VEGFC,
RPS14, TPM2, ARMH3, BSG, ATP8B1, OPA3, RPL26, EXT1, GCLM, IPO5, UBTF, MYOF, LHFPL2, PTPRF, VRK2, VPS35, RPL15, PSMA7, SHTN1, POTEF, ATAD2, HM13, DCAF7, WIPF1, RBM39,
RPH3AL, MTX2, PTRH2, RPS4X, NVL, BMAL2, FRYL, SEC23A, PRELID2, PPIA, GLIS3, EIF4E, PCDH9, HMGB1, EIF3B, BLTP2, PNISR, LAPTM4B, WDR59, RPL27A, SUPT20H, DNAJC9, USP48, PHB1, PRIM1,
RPL18, AVEN, IMMP2L, UBAP1, DDX1, HSPA5, FLII, RACGAP1, KRT81, INTS6, FANCC, AGR2, ZER1, ERCC1, SPTBN1, KRT8, PBX1, HSPH1, SMARCC1, MUSK, MCFD2, NEK10, ELF3, GARRE1, PRR14L,
TMEM14C, ATRX, SCFD1, ATP13A3, MCPH1, PDLIM5, DYNLL2, HCFC1, MZT2B, LPAR1, VDAC3, RPS16, USP24, DST, EFCAB14, GAPDH, ZNF318, KAT6B, NCOR1, AURKA, ACTN4, HSPB1, EIF4G3, DSPP, PTPN9,
PKM, PNKP, DDX51, ARF1, RPSA, THBS1, RPL23, SAE1, LSM5, DNASE2, RHOBTB1, MCM7, ELP4, MICAL3, REST, ROBO1, RHOA, CCDC12, RPL3, SLC7A11, ABHD12, PDIA6, LIMS1, APLP2, CALR,
WWC1, TASP1, NCOA4, RPL38, MBD5, DNAJC5, RAB10, TRIB3, IGFBP4, XRCC5, MGST1, TANGO6, MARK2, PMEPA1, PSPH, GLG1, HSP90B1, SENP7, NCAPG2, UBR4, TPR, PSMD5, FRMD5, DENND4A, SHC1,
ENO1, RRBP1, PGAP4, PYGB, NDUFB9, CAMSAP2, RPS5, PPIG, ZC3H3, UNKL, PRKCI, WNK1, NR2C2, COL4A2, MAPK1, FTL, HSPBP1, CSMD3, MELK, FAU, SLC35F2, AHNAK, MAPKAP1, ARHGAP35

Down-regulated or lower (500):
MLPH, PALB2, UBE2H, PLD5, CABIN1, MAGED1, CD151, PIKFYVE, CPNE4, LMNA, DIAPH2, USP8, ANO6, MEGF9, KLF13, RHOBTB3, LMAN1, PTGR1, MYO6, COL4A5, PGRMC2, PDE3A, RASSF3, TENT2, ZZEF1,
PHLPP2, CNTN1, WWOX, ZNRF3, CDC73, NDFIP1, PTK2, GGT1, TTC7A, FBXO17, ARHGEF3, RBM19, DAZAP2, AVL9, ITPR2, PDE8A, NAMPT, BAIAP2L1, FN1, MON2, NOVA1, RAP1B, LIMD1, WBP11, ATP11B,
RBBP8, MLLT10, RASAL2, ZSWIM6, SIPA1L3, NFE2L2, TMEM161B, GPCPD1, TRIO, HIPK2, PDE7A, SMAD2, SQSTM1, ZRANB3, PCNX2, MISP, HIP1, CYP24A1, PRKCSH, KMT2E, XPR1, ESYT2, SERINC5, EPB41L1, FMNL2,
KATNIP, POLE2, VAC14, NEDD4L, PKN2, PAN3, SNRNP70, FGD4, RPS20, ZFAND3, TNRC6A, PLXNA2, KANK1, CYB5B, VPS54, DNAJC22, ERMP1, CACNA2D1, MARF1, UGDH, NCAPG, DNAH14, KRT19, NBEAL1, TGFBR3,
ATP2A2, GMDS, HEATR5B, NSRP1, PCSK6, HYCC2, GTF2IRD1, NCKAP5, FHIT, GRAMD1A, CLIP2, UBE2N, RUSC2, EEIG1, ATXN2, MEF2A, TTC39C, PROC, THSD4, KDM3B, ATP9A, IL13RA1, TFPI, ZMYND8, CENATAC,
AKAP13, MAGT1, SLC35F5, DIP2B, NRG1, TUBD1, SEC31A, GOLGA4, CPEB3, GPR75-ASB3, PELI2, AKR1C2, HACD1, YWHAE, HP1BP3, TFCP2, HIF1A, CLASP1, WTAP, CYSTM1, JMJD1C, SETBP1, TMEM135, STK39, DOCK8,
RCOR1, KSR1, LRP12, SHANK2, CANX, SHMT1, ASH1L, ACACA, MMAB, C2CD3, UBE2Z, MAP7, ANK3, BCAS3, HNRNPU, PAIP2, DNHD1, CELSR1, NHSL1, PTPN4, ANXA4, KDELR2, RALGPS2, WRN, HEATR1,
TBC1D8, GEN1, TMTC2, APP, GCNT2, CCAR1, DGLUCY, ATE1, CHD7, N4BP2L2, POU2F1, XIAP, SLC22A3, CERS6, ASAP1, ERRFI1, AKT3, REXO2, CASK, NR1D2, NFIA, MGLL, GRAMD1B, PTPN12, SRRM2,
SPECC1, BMPR2, ACBD6, IDH1, CUL4A, ID1, DGKD, PPP1R13B, CSGALNACT1, NHP2, SLC25A37, LOXL2, EML4, SLC16A4, TBCE, ATXN3, UBR3, LDLRAD3, GOLPH3, NNMT, DCAF5, LAMA5, KDM5A, TOM1L1, ADGRG6,
DENND5B, NIPA1, THOC2, LRP5, TMEM123, ZBTB20, HECTD4, PTPRG, CTDSPL, HGSNAT, ZNF367, PRICKLE2, NR6A1, ZNF148, NRP1, PDXK, UNC13B, NUP160, ABCC2, TOP6BL, LARGE1, ATP1B1, NUMB, PLA2G4A, RPTOR,
CLINT1, EPAS1, MPZL1, ASPM, RALGAPA1, TMEM43, WWP1, AQR, RBPMS, THEM4, PHF21A, FRMD3, PCM1, RAD23B, KIFC3, SMAD5, SMARCC2, HNRNPUL1, CCNT1, RHPN2, NUP153, ERC2, NF1, GON4L, PALS2,
ITPRIPL2, AGFG1, RFX1, HUWE1, D2HGDH, CDC42SE2, BAZ2B, ARHGAP26, RBFOX3, BNIP2, RARRES1, PTBP3, MLEC, ACBD3, MCU, PDK4, WDR33, RPRD2, PAPPA, KANSL1, CHPT1, TRIM28, SETD5, LRRFIP1, RSRC1,
RAB1A, PER2, USP36, LRP6, MYO1D, FGFR1, CA12, FLNB, ZNF280D, RERE, SMOC1, NCOA1, UNK, WDR35, SEC24B, GIPC1, GULP1, TMEM51, AOPEP, RPL35, TRMT2B, NBEA, GPATCH8, LPGAT1, ARFGEF2,
CHST11, HACD3, FAM193B, PARD3B, KHDC4, LRRFIP2, PARP1, PTPRM, GSPT1, LRMDA, GIGYF2, KIF2A, PRPF3, METTL16, IQGAP1, FBXO21, TCF7L2, RICTOR, TBL1XR1, FAF2, EFTUD2, DDIT4, BLVRB, ARL15, TACC2,
TANC1, CTCF, SLC35B4, GTF2I, SRSF4, CMIP, BMPR1B, ZSCAN5A, PON3, DOCK5, PLCB1, DDB2, PAQR5, RAP1GAP2, PTPN3, ENOSF1, LONP1, ITGB5, USP34, MKLN1, CCDC91, MAPK1IP1L, SLC39A10, EPC1, PIAS1,
TRAPPC9, TMOD3, LPP, SH3KBP1, MTMR9, NTN4, TPD52, KLHL22, USP37, ST6GAL2, IREB2, EEF1A1, MED13L, DGUOK, SNX29, ABHD3, GAB2, LMBR1, TAOK3, FLVCR1, SKIL, SPTAN1, ZNF43, GCC2, OSBPL10,
ZBTB11, UBE2O, UBN1, SLC23A1, PAFAH1B1, KDM5B, SOCS5, SYT17, ARHGEF28, IFNAR2, MAVS, LITAF, FBXO22, MYO19, KIAA1549, PTGS2, SYT1, MUC5B, PLAUR, HELZ, FASN, TANK, DHRS3, BICC1, ARFGEF3,
CNTNAP3B, KIF1B, GCNT3, ABCC3, NAT8, SLC22A23, FYCO1, WWTR1, TFDP2, SESTD1, UBE3C, AKR1C1, ZFP64, MYO18A, ABCC4, KLF5, ZMAT4, FTO, QKI, CLIP1, LTAP1, STAT3, GALNT11, SPG11, SLC25A2,
BLTP3B, RNF145, EFNA5, CTNND1, DAPK1, LRRC23, CCNI, PATJ, TNRC6B, PDIA5, IPO9, CACNA1D, FBXL18, SKIC3, LMNB2, RAPH1, KIAA0319L, STOX2, NCOA3, MYO1E, TACC1, RBM6, CUX1, TMEM39A, RAB11FIP3,
DNAJC7, STK24, PDS5A, NCOA2, RABEP1, ZNF609, SLX4IP, NOS1AP, VMP1, SPAG9, AK1, MPP3, RIN2, EXOC6B, XRN1, SIPA1L1, KYNU, CRTC3, CD44, BRWD3, BRAF, SRPK2, VDAC1, NQO1, SIN3A
